CPC006 RMUGS 6H-inhibitor bec hydrochloride-80.0
Homo sapiens, Enrichr library LINCS L1000 Chem Pert

Set type: genes differentially expressed after treatment with a drug or compound
Resource: https://clue.io/

Up-regulated or higher (37):
CASKIN2, ACTB, GNAS, PPP1R17, BMPR1A, NTRK2, CCDC22, ARHGAP25, CDK1, FMO2, FN1, C6orf62, BABAM2, ICAM1, ATP2A3, ADH5, HCG4B, RMC1, FDPS, HHLA1, AAGAB, CLDN7, RARB, DHRS12, AMACR,
ALDOC, GPD2, ATXN7L1, AP3S2, GNL3L, ADCY2, CYB5R4, DOK4, BLK, ILK, DR1, CHD7

Down-regulated or lower (75):
- ACAA2 (acetyl-CoA acyltransferase 2)
- ASB4 (ankyrin repeat and SOCS box containing 4)
- ATP2B2 (ATPase plasma membrane Ca2+ transporting 2)
- AUP1 (AUP1 lipid droplet regulating VLDL assembly factor)
- BNIP3 (BCL2 interacting protein 3)
- BRD3OS (BRD3 opposite strand)
- CCHCR1 (coiled-coil alpha-helical rod protein 1)
- CEP68 (centrosomal protein 68)
- CLEC16A (C-type lectin domain containing 16A)
- CLU (clusterin)
- CYP2E1 (cytochrome P450 family 2 subfamily E member 1)
- DDX31 (DEAD-box helicase 31)
- DNM1L (dynamin 1L)
- DNMT1 (DNA methyltransferase 1)
- DUSP6 (dual specificity phosphatase 6)
- ENDOU (endonuclease, poly(U) specific)
- ENSA (endosulfine alpha)
- FXYD7 (FXYD domain containing ion transport regulator 7)
- GMDS (GDP-mannose 4,6-dehydratase)
- GMNN (geminin DNA replication inhibitor)
- GNG5 (G protein subunit gamma 5)
- GPLD1 (glycosylphosphatidylinositol specific phospholipase D1)
- GRK6 (G protein-coupled receptor kinase 6)
- IGHMBP2 (immunoglobulin mu DNA binding protein 2)
- IL16 (interleukin 16)
- IL17RC (interleukin 17 receptor C)
- INF2 (inverted formin 2)
- ITCH (itchy E3 ubiquitin protein ligase)
- ITGA4 (integrin subunit alpha 4)
- KARS1 (lysyl-tRNA synthetase 1)
- KCNJ14 (potassium inwardly rectifying channel subfamily J member 14)
- LHCGR (luteinizing hormone/choriogonadotropin receptor)
- LIN7A (lin-7 cell polarity scaffold A)
- LRRC14 (leucine rich repeat containing 14)
- MIA2 (MIA SH3 domain ER export factor 2)
- MLN (motilin)
- MOG (myelin oligodendrocyte glycoprotein)
- MPZL1 (myelin protein zero like 1)
- MTCL1 (microtubule crosslinking factor 1)
- NPEPL1 (aminopeptidase like 1)
- NQO2 (N-ribosyldihydronicotinamide:quinone dehydrogenase 2)
- NR4A3 (nuclear receptor subfamily 4 group A member 3)
- NUP210 (nucleoporin 210)
- OGT (O-linked N-acetylglucosamine (GlcNAc) transferase)
- P2RY13 (purinergic receptor P2Y13)
- PCBD1 (pterin-4 alpha-carbinolamine dehydratase 1)
- PGAM1 (phosphoglycerate mutase 1)
- PGGT1B (protein geranylgeranyltransferase type I subunit beta)
- PHKA1 (phosphorylase kinase regulatory subunit alpha 1)
- PKLR (pyruvate kinase L/R)
- PLXNB2 (plexin B2)
- PNMA2 (PNMA family member 2)
- PPP1R14B (protein phosphatase 1 regulatory inhibitor subunit 14B)
- PROM1 (prominin 1)
- PRX (periaxin)
- REEP4 (receptor accessory protein 4)
- RFPL2 (ret finger protein like 2)
- RPA1 (replication protein A1)
- RPL18 (ribosomal protein L18)
- RPS6KB1 (ribosomal protein S6 kinase B1)
- RREB1 (ras responsive element binding protein 1)
- SERPINB13 (serpin family B member 13)
- SFRP1 (secreted frizzled related protein 1)
- SPINK2 (serine peptidase inhibitor Kazal type 2)
- SYNRG (synergin gamma)
- TADA3 (transcriptional adaptor 3)
- TBX10 (T-box transcription factor 10)
- TIMP3 (TIMP metallopeptidase inhibitor 3)
- TJAP1 (tight junction associated protein 1)
- VAMP3 (vesicle associated membrane protein 3)
- YRDC (yrdC N6-threonylcarbamoyltransferase domain containing)
- ZNF329 (zinc finger protein 329)
- ZNF335 (zinc finger protein 335)
- ZNF362 (zinc finger protein 362)
- ZNF493 (zinc finger protein 493)
